Organism: Homo sapiens
Source: Enrichr library Sciplex Drug Perturbation Signatures 2025
Set type: genes differentially expressed after treatment with a drug or compound
Resource: https://jaspar.elixir.no/

Up-regulated or higher (498):
ZNF83, CA8, PIP4K2A, CHPT1, PIGU, RBM6, DCAF6, VOPP1, ZFPM2, ATRX, PHIP, TCF12, PHLPP1, CREBBP, SPTA1, TPX2, FAXDC2, BCR, NEDD4L, NAPEPLD, LRBA, ASCC2, MBOAT1, SREBF2, UBA52,
COL25A1, RHAG, SUPT3H, TLK2, TRAPPC9, MDM4, DNAJC6, GABRG3, GALNT10, ZDHHC14, FBXO9, GAB3, GYPE, STRN, LMO2, NUP210, NPRL3, DNAJC9, ZNF431, HADH, PPP6R2, DRC8, MCPH1, FBXL20, ABCB10,
CYTH1, STRBP, CCND3, USP54, ATP1B3, DTWD1, AGPAT3, GALNT6, PSMD5, TMEM164, MTHFR, ITFG1, SENP6, PPP6R3, CPED1, ATM, PCBD2, FAM114A1, HBA1, ATG10, DOCK7, TBC1D5, CAPZA2, CR1L, R3HDM2,
TMOD3, WNT5B, CPEB1, SHLD1, CDH12, NUP153, AGAP3, ELF2, MAPK8, NFATC2, MFSD11, METTL6, ATP11B, TRNAU1AP, USP14, THEM4, CDK6, SKIC3, TTC13, SLC22A4, EPC1, HBG2, BRCA1, FANCI, ST8SIA6,
GGNBP2, KDM6A, BRIP1, RPS17, MMS22L, ATP6V1H, ESYT2, PRELID2, MITF, DAAM1, MFSD2B, PLA2G12A, ATP6V0B, KDM4C, TSEN2, CXXC5, FBXL17, UGGT2, ANXA4, TFR2, CLNS1A, ACYP2, TRPM7, HEATR5B, ZMYM4,
ALAS2, HECTD4, ILRUN, FRYL, COL18A1, OXCT1, UGGT1, CHCHD3, GTF2I, ROCK2, ANAPC16, CLASP1, CEP135, XIAP, NCOA6, BAZ1A, PCSK7, NCOA2, SGMS1, GABPB2, VPS13D, SLMAP, ST3GAL2, USP24, DPP8,
SIMC1, USP49, CYBRD1, PITX1, HBA2, DCUN1D1, RCOR3, LTBP1, GNAQ, CUX1, DGLUCY, ABHD3, RUNX1, ADAM10, DCAF1, ITCH, TFPI, PGRMC2, FAM222B, TFRC, UBN2, LCLAT1, S100PBP, DMXL2, VWDE,
PAXIP1, SLC25A21, RREB1, FRRS1, ASAP1, PARP6, ORC4, ORAI2, MAN2A1, ETFA, NUP214, RSRP1, SCMH1, ZC3HAV1, EXOC4, ADD1, MAPK14, NUMB, ZCCHC7, USP15, RAP1GDS1, RAB2A, MAPK1, ERC2, CDC42BPA,
TET2, JMY, CASTOR2, PIK3C2A, TCERG1, ITSN2, POLR1B, BRWD1, GPCPD1, BABAM2, DGCR2, IMMP1L, PTPN4, RELN, TFDP2, PIGQ, GTF2IRD2B, COA1, SLC30A9, HLTF, NRDC, RHD, CDK19, RSF1, CAMK2G,
NSMCE2, RNF38, PRKD2, PDZD8, LTAP1, SUMF1, NUP42, GYPB, MIB1, TMEM165, ARMC8, VRK1, SLC12A6, UBE2K, PARD3, MACROH2A1, ARID1B, TSG101, COG5, CCDC91, ESPN, RPL28, GDNF, PPP2R5C, OSBPL9,
CBFA2T2, FCHSD2, PRKCQ, CENPF, IGF1R, SCAF11, RAB40C, TXK, HMBS, MOB1B, MPHOSPH9, ACSM3, DENND4A, SLC25A37, RHBDD1, DMD, RNF115, WDR45, ZNF562, ITM2C, GSTCD, ABO, EEIG2, RBM20, PDE3B,
TBC1D14, SPG11, XYLB, ANP32B, FOXO3, UBR3, PDLIM1, IQSEC1, IQGAP2, PEX14, TOP6BL, H2AC6, RABGAP1L, TRIM66, RPS6KA5, EVI5, NMNAT1, AFF1, FAM117A, ADNP2, ANK1, GPATCH8, NEK7, PKN2, XRN1,
AFMID, SOD2, TRIM58, TESC, H3C12, N4BP2, KDM3B, PTH2R, CLASP2, DMXL1, MARCHF8, STAM, BMP2K, CNNM2, CBR4, GARRE1, DOCK9, KCMF1, SLC11A2, MTHFD1L, PHF20, SIN3A, IPO11, SHQ1, TBC1D23,
ZEB2, MICAL3, GRB10, BRD10, ORC3, HLCS, UGCG, WRN, AGPAT4, DTL, FYN, CYP20A1, GLYAT, NOSTRIN, RAPGEF2, EZH1, ZFPM1, PCSK6, UBQLN1, ATXN7L1, MUSK, NFIA, CD58, MLLT10, DENND5B,
NPL, FLOT2, ROBO2, RNF19A, H3C4, SCAND3, NIPBL, ANGEL2, STAT5B, MICU1, NBAS, BMPR1A, DPF3, SP100, IL12RB2, BTRC, ANO10, PHKB, HEMGN, VRK2, UPF3A, JADE1, SFMBT2, LARS1, MBD5,
PACS1, DNAJB14, MIGA2, RPS24, URGCP, VPS13B, SEPTIN6, TSLIG1, PICALM, GDPD1, TXNDC16, GALNT11, CFAP70, GPBP1L1, TANGO2, ZBTB35, TCF19, MTR, RNF138, GOLGA4, BLVRB, KANSL3, KAT2B, BCAS3, KNTC1,
FLVCR1, PPP3CA, SLC30A10, COP1, ABL1, PMEPA1, SPATS2, BMPR2, RESF1, EPS15, KIDINS220, SPECC1, IMMP2L, RHCE, EZH2, RSU1, ZNF638, ABHD5, IGF2BP2, PRKAR2B, FAM20B, VPS41, TADA1, BPTF, CD226,
MBD4, BICRAL, DNAH14, TNKS, TMEM131L, PDCL2, PCNX4, SPIRE1, MED23, ASXL1, ZNF609, INVS, TMEM267, HBZ, LRP5, TMEM63B, ZFAND6, MAP2K5, CLTCL1, UNK, ZFR, PROC, ZMYM2, NSD2, UBE3D,
LYPLAL1, FNBP1L, SNAP29, KEL, NLRP1, RPS6KC1, TRIM33, GOPC, WIPF3, SCAI, SIL1, SPIDR, FAM178B, HNRNPLL, ADD2, HELZ, SERINC5, HBG1, XPO7, GLG1, DMGDH, TET1, PPP1R12A, LARP1, RFESD,
DIP2A, TANC2, MARCHF6, CPQ, RBM33, DLG1, SHTN1, PLCB1, AHCYL2, PIGN, SLC30A6, GGPS1, EPB41, CRADD, ZRANB3, DNA2, NIPAL3, ENOSF1, SUZ12, TCF7L2, RPS2, ACADM, NCOA1

Down-regulated or lower (500):
AAGAB, AAK1, ABCA7, ABCC1, ABCF1, ABL2, ACACA, ACIN1, ACSL3, ACSL4, ACTN4, ADAMTS14, ADAMTS3, ADGRB3, ADGRV1, AFG2A, AHI1, AIG1, AKAP9, ALDH1A2, ALG8, AMFR, AMOTL1, ANK3, ANKRD11,
ANKRD12, ANKRD17, ANKS1A, ANTXR2, ANXA1, AP2A1, AP2B1, ARHGAP11B, ARHGAP18, ARHGAP21, ARHGAP6, ARHGEF3, ARID1A, ARL15, ARPC2, ASPH, ASPM, ATP1A4, ATP2A2, ATP2A3, BACH2, BAZ1B, BCAT2, BCL2L1, BCOR,
BHLHE40, BICD1, BIRC6, BRD4, CALR, CALU, CAP1, CAPN15, CAPZA1, CAPZB, CARD11, CARS1, CASC3, CASS4, CAVIN1, CBFA2T3, CBL, CC2D1A, CCDC88A, CCNY, CCSER2, CCT2, CCT5, CD44, CDC42,
CDCP1, CDK8, CDKAL1, CELF2, CEP350, CEP85L, CERS6, CFAP161, CFH, CHCHD2, CHD4, CHD8, CLIC1, CLIP2, CMIP, CMSS1, CNKSR3, CNOT10, CNTNAP2, COMT, COX8A, CPEB4, CRKL, CSDE1, CTSC,
CUL5, DAPK1, DARS1, DCAF7, DCHS2, DDX10, DHCR24, DIAPH1, DIAPH3, DIP2B, DMWD, DNAJB6, DNAJC1, DNAJC11, DNAJC2, DNAJC5, DNAJC7, DOCK2, DOCK8, DOT1L, DSCAM, DST, DYNC1H1, DYNC2I1, EFTUD2,
EGFL7, EGLN1, EIF3A, EIF3B, EIF3I, EIF4G1, EIF4G3, ELOF1, ELOVL5, EMC8, EMP3, ENO1, EPN2, ESRRB, ESYT1, EXOC6, EZR, FBXL13, FBXO42, FER, FGF13, FKBP15, FLNA, FNDC3B, FOSL1,
FOXK2, FRS2, FTL, FYB1, FYCO1, GAB2, GABRE, GAPDH, GART, GATA2, GBE1, GFOD1, GFPT1, GLUL, GLYR1, GNB1, GNPDA1, GOLGA2, GOLGB1, GOLPH3, GORASP2, GPC5, GPHN, GRAP2, GRB2,
GSPT1, H3-3B, H4C8, HEATR1, HM13, HMG20A, HOMER1, HOOK2, HPCAL1, HSP90AA1, HSP90AB1, HSP90B1, HSPA4, HSPA5, HSPA9, HYOU1, IBTK, IGF2BP1, IGF2BP3, INTS6, IPO7, IQGAP1, ITGA5, KARS1, KAT6B,
KCNK5, KCNQ5, KDM4B, KHSRP, KIF2A, KLHDC10, KMT2A, KMT2C, KNL1, KPNA6, KPNB1, KRT18, KRT8, LAPTM4B, LARS2, LDHA, LDHB, LDLR, LIMS1, LIN54, LOC112694756, LPIN1, LRIF1, LRP12, LRP8,
LRRC61, LRRC8B, MACF1, MAML2, MAP4, MAPKBP1, MBNL1, MBOAT7, MBTPS1, MCAM, MCFD2, MCM4, MED12, MED13, MED15, MEF2C, MFGE8, MFN2, MGAT5, MIA3, MKI67, MKLN1, MLEC, MMAB, MMADHC,
MOB3B, MOV10, MRPL13, MSI2, MSN, MTDH, MYB, MYCBP2, MYH10, MYO18A, MYO3B, MYO9A, MYO9B, NAA25, NACC1, NAP1L1, NARS2, NCOA3, NF1, NFAT5, NFATC3, NFE2L2, NFX1, NGLY1, NIBAN2,
NLK, NOL10, NOL11, NOLC1, NPLOC4, NR2C2, NR2F2, NR6A1, NSRP1, NSUN2, NUDC, NUP155, NUP160, NUP205, OLA1, OPA3, OS9, OSBPL3, P2RX1, P4HA1, P4HB, PAFAH1B1, PAIP1, PARD3B, PARK7,
PCED1B, PDCD11, PDE4D, PDE4DIP, PDE8A, PDIA3, PDLIM5, PDSS2, PEX26, PGK1, PHF21A, PHTF2, PIK3CB, PKM, PLCL1, PLOD1, POTEF, PPA1, PPIB, PPM1E, PPP2R5E, PPP6R1, PRAME, PRDX1, PRKAR2A,
PRKCA, PRKCB, PRKCI, PRKCSH, PRPF40A, PRR14L, PRRC2A, PRRC2B, PRRC2C, PTGES3, PTPN12, PTPN7, PTPRA, PTPRC, PUM3, QSER1, RAB11FIP1, RAB7A, RANBP2, RAPGEF1, RBBP6, RBM14-RBM4, RBM15, RBM25, RBM26,
RBMX, RERE, RHEB, RHOC, RHOH, RLF, RNF213, RPL15, RPL19, RPL38, RPL39, RPL4, RPLP2, RPRD2, RPS5, RRBP1, RRM1, RTN3, RTN4, SACK1A, SAMSN1, SCAF8, SCD, SCFD2, SCN9A,
SEC11A, SECISBP2L, SEL1L3, SELENOI, SEMA4B, SEPTIN11, SEPTIN9, SERTAD2, SET, SF3A3, SFSWAP, SFTPA2, SHPRH, SLC16A1, SLC1A5, SLC25A1, SLC2A3, SLC38A1, SLC39A11, SLC3A2, SLC6A6, SLC6A8, SLCO2B1, SMAD3, SMAP2,
SMARCC1, SMIM44, SMYD3, SND1, SNX9, SOAT2, SON, SORCS1, SORT1, SOS1, SOX6, SPAG9, SPATS2L, SPRED2, SPTBN1, SQLE, SQSTM1, SRBD1, SRRM2, SRSF10, SRSF11, SSH2, SSR1, SSR2, ST6GAL1,
STAT3, STMN1, STON2, STRN3, STT3B, STXBP5, SUPT6H, SUSD1, TAC4, TAGLN2, TAOK3, TASOR2, TBC1D8, TBL1X, TCF25, TERF2, TFCP2, TGFB1, TGOLN2, TIMP1, TMBIM6, TMEM116, TMEM181, TMEM59, TMSB10,
TNIK, TOX4, TPM3, TPM4, TRAPPC12, TRMT11, TRRAP, TSC22D2, TTC27, TTC28, TUBB, UBE2G2, UBE2I, UBE2L3, UBE2R2, UBE4B, UBL4A, UQCRH, URB1, USP34, USP47, USP48, USP7, UTP20, VARS1,
VASP, VCL, VDAC2, VEGFA, VIM, WAPL, WDFY2, WDR26, WDR4, WT1, WWOX, XPC, XPO5, XPR1, XRCC6, YARS1, YES1, YME1L1, YWHAG, ZDHHC20, ZFAND3, ZNF175, ZNF398, ZRANB2, ZYG11B

Set: K562 ALISERTIB 10UM 24H
